Gene list: Huntington's disease DOID-12858 human GSE24250 sample 671
Species: Homo sapiens
Database: Enrichr library Disease Perturbations from GEO
Study: GSE24250
Set type: genes differentially expressed in disease samples or models against controls
Resource: http://www.ncbi.nlm.nih.gov/geo/

Up-regulated or higher (307):
ACSL1, ACTB, ACTR2, ACTR3, ADAR, ADGRE1, ADGRE5, ADIPOR1, AHNAK, ALAS2, ALDH2, ALOX5, ALOX5AP, ANXA1, ANXA2, ANXA5, AOAH, APOBEC3A, AQP9, ARHGDIB, ARL6IP5, ARPC1B, ARPC2, ARPC3, ARPC5,
ATG3, ATP1B3, ATP5F1A, ATP6V0C, ATP6V0D1, BAG1, BCAP31, BCL6, BTG1, C3AR1, C5AR1, CAP1, CAPN2, CASP1, CAT, CCL5, CCNI, CD14, CD53, CD55, CD63, CD74, CDC42SE1, CDIPT, CEBPB,
CELF2, CFL1, CFP, CHPT1, CHST15, CIB1, CLC, CLEC4A, CLEC7A, CLIC1, CMTM6, CNBP, COTL1, CPVL, CRIP1, CSNK2B, CST3, CSTA, CTSB, CTSS, CTSZ, CX3CR1, CXCR2, CYAT1, CYBA,
CYBB, DENND10, DOCK2, DYNLL1, EFHD2, EIF3L, EMP3, EPB42, ERH, EVI2B, FAM8A1, FCER1G, FCGR2A, FCGR3A, FCGR3B, FCGRT, FCN1, FGL2, FOXO3, FPR1, FPR2, FRAT1, FRAT2, FTH1, FTH1P5,
FTL, GAPDH, GBP2, GCA, GDI2, GLIPR1, GLRX5, GLUL, GMPR, GNAI2, GNAS, GNLY, GRN, GZMA, GZMB, GZMK, H2BC12, H3-3B, H3P6, HADHB, HBA1, HBB, HCK, HLA-B, HLA-C,
HLA-DPA1, HLA-DPB1, HLA-DQA1, HLA-DRA, HLA-DRB1, HLA-DRB5, HLA-E, HLA-G, HLA-J, HMGB2, HNRNPA2B1, HNRNPK, HSD17B11, HSPA1A, ICAM3, IFI16, IFI30, IFIT1, IFIT3, IFITM2, IFITM3, IFNGR2, IGLV1-44, IGSF6, IL10RA,
IL18RAP, IRF1, IRF9, ISG15, ITGB2, ITM2B, JAK1, JCHAIN, JPT1, KCNJ15, LAP3, LAPTM4A, LAPTM5, LASP1, LBR, LCP1, LGALS1, LILRA6, LILRB2, LILRB3, LOC728825, LTA4H, LTF, LY86, LYN,
LYZ, MAFB, MAPKAPK3, MARCHF8, MBOAT7, MCL1, MGAM, MIR21, MMP9, MNDA, MS4A6A, MYL12B, MYL6, MYO1F, MYOM2, NADK, NAGK, NCF1, NCF1C, NCF2, NCF4, NFE2, NHERF1, NMI, NOTCH2NLA,
NPC2, NSMAF, NT5C2, OAZ1, OPHN1, P4HB, PABPC3, PACSIN2, PDCD6IP, PFN1, PGD, PGK1, PILRA, PLAAT4, PLBD1, PLCG2, PLEK, PLP2, PPP1CA, PPP1CC, PRF1, PRKAR1A, PSAP, PSMA4, PSMB3,
PSMB9, PSMD2, PSMD8, PSME1, PSME2, PTAFR, PTMA, PTMAP5, PTPN6, PTPRC, PTTG1IP, PYCARD, PYGL, QPCT, R3HDM4, RAB31, RAB5IF, RACK1, RAP1A, RASSF2, RBX1, RGS2, RHOA, RHOG, RLIM,
RNASE2, RNASE6, RNASET2, RNF130, RPL36AL, RPL6, RPS24, RPS6KA1, RTN3, RTN4, RUFY2, S100A10, S100A11, S100A12, S100A4, S100A6, S100A9, SAT1, SELENOF, SELL, SERPINA1, SH3BGRL3, SLC25A37, SLC7A7, SMCO4,
SOD2, SORL1, SQOR, SRGN, SULT1A1, TALDO1, THEMIS2, TIMP1, TKT, TLR2, TMBIM6, TMEM59, TMSB4X, TNFRSF1A, TNFRSF1B, TNFSF10, TPI1, TSPAN5, TSPO, TUBA1A, TUBA1B, TUBA1C, TYROBP, UBB, UBC,
VCAN, VIM, VNN2, XPO6, YBX3, YWHAB, ZDHHC7

Down-regulated or lower (293):
EEF1G, RPL23A, NPIPA1, EIF3E, KIAA0894, RHOF, TUG1, TMEM176A, CRLF3, CCT4, NISCH, CALM1, TESK2, RPL4, MT2A, RPS3, NQO2, ARGLU1, RPS25, GTF3A, CALM2, SLC38A1, UXT, KCNJ2, CD3E,
EIF3D, S100A8, EEIG1, SERF2, SRPRB, PABPC1, ANP32B, TMEM204, PLSCR3, ISCU, MAL, BCL11B, PPIA, RPS26, IGKC, RETREG3, XIST, RPL39, NPM1, CD247, EEF2, RPL3, ZNF185, HNRNPH1, IGHG2,
ATIC, PGAM1, CRTC3, LCK, EIF3F, SF3B1, PUM2, RPL13AP6, RPL21, CXCR4, GCC2, RPL13, PF4, TREM1, RPS11, UBE2NL, TSG101, ARHGAP4, RPS5, RPL22, SLC7A6, LEPROTL1, R3HDM2, H4C3, SEC31B,
TARP, CDC25B, MX2, PAPSS1, UQCRQ, RPS14P3, LRRN3, RPL36, IL2RG, ANKRD49, APBA2, RPL9, RPS15A, EEF1A1, GABARAP, DENND2D, RPS2, BLOC1S5, RPL14, RAP1B, RPL24, RPL7, ODC1, GOT2, FAM117A,
RPL17, DHX15, KDM3B, DCUN1D1, RNF122, RPL7A, SNHG32, RPS4X, BTN3A2, GGA1, ILK, MLH1, NDUFV1, YPEL5, LPXN, TRGC2, EIF3G, RPL11, MAT2B, SDHA, ZNF266, SLC25A3, ATP6V1E1, LARS1, LDHB,
RPS19, DENND4B, NCK2, GLYR1, ITK, HNRNPA1, RPL32, HSP90AB1, PTGES3, PIK3IP1, RPS29, NOP53, CCR7, TTC19, ZFAND3, RPS18, RPSA, ECHS1, IFITM1, PCBP1, CD27, RPL5, PHF11, GOLGA8B, RPL8,
RPL37A, TMEM176B, PKD1P1, RPLP2, SETD5, ITM2A, RPS16, GIMAP5, RBL2, VDAC2, HMGN1, WAS, MKNK1, RPS23, RPL27, RPLP0, SDHAP1, ARMCX6, SYNRG, H2AC6, RPS27, RPS20, RPS15, PRPS1, TMA7,
RPS14, DNAJC11, TARDBP, TMEM258, ABLIM1, CDK5RAP3, HLA-A, RPL13A, TPT1, CAPZA1, KLRB1, NCOA4, ATP1A1, TMEM43, RHOD, RPA2, ADTRP, PRDX1, LITAF, GPRASP1, EIF4A2, LDLRAP1, DDX17, TCF7, LDHA,
NBPF14, BASP1, RPS6, RPL18, PIK3C2B, HBG2, SET, MINDY1, PPP2R5A, RPS21, PPP1R11, ARHGAP15, GPX1, RPL37, RPL30, RPS9, S100P, SRP14, ADD3, FAM111A, RPL41, CYB5R3, XPO1, HMGN2, DAZAP2,
TRAC, CNN2, SATB1, LSP1, RPLP1, EIF3H, MYH9, EVL, RPL38, NOL9, TRBC1, PHB2, TMEM123, METTL9, RPS13, STUB1, LBH, CD3D, SNURF, CCND3, RPL18AP3, OSBPL8, HK1, CD2, MTCH1,
SLC35E2B, SLC4A1, IER2, PITPNB, RPL27A, HBD, NONO, SRSF2, STARD7, PPBP, SEPTIN9, MS4A1, ZNF91, SUN2, NFKB1, RPS12, ATF4, RPS28, QARS, IGFLR1, RPL15, SERPINB9, CD48, HELZ, RPS3A,
PDXDC1, GYPC, RPL19, RPL29, TRAP1, RGCC, RPL10A, RPS17, VCL, FNBP4, MCUB, DDX5, TRAJ17, BEX3, UBA52, LEF1, NOSIP, IGK
